Organism: Homo sapiens
Source: Enrichr library LINCS L1000 Chem Pert
Set type: genes differentially expressed after treatment with a drug or compound
Resource: https://clue.io/

Up-regulated or higher (154):
AAK1, ADAMTS8, ADH5, AGK, AKR1B1, ALDH3A1, ALDH3A2, AMZ2, ANGPTL2, ANK1, ANKRD36BP2, ANXA2P1, ANXA2P2, AP2S1, APOC1, APOE, AQP1, ASRGL1, ATG4B, ATP2C1, ATP6V0D1, ATXN1, AURKA, BATF, BBX,
BCLAF1, BRD3OS, BRS3, BSPRY, BTF3P11, C11orf71, C5, C6orf47, CALHM2, CALM3, CAPG, CASP1, CCDC59, CCL25, CCND3, CDH3, CDHR1, CEP72, CEP76, CHEK1, CLCNKB, CLOCK, COPZ2, CRYGA, CRYGC,
CST8, CTBS, CXCL9, DARS1, DGKG, DICER1, DKK3, DNTTIP2, DTNA, DTNB, DVL1, EIF4B, ENDOU, ENTREP3, EPS8, ERG, ERLIN1, EZH2, FAM135A, FBXO9, FNBP1, FOXC2, FOXM1, GABRB3, GK2,
GMCL1, GRID2, GRIK1, GRK6, GYS1, H2BC8, HADHA, HAVCR1, HDGFL3, HHLA1, HIGD2A, HNF4G, HNRNPAB, HOXB8, HSP90B1, HSPH1, HTR5A, IGFBP1, IGHM, ITGB2, ITGB3, ITGB3BP, ITGB5, ITPK1, ITPR1,
JPT2, KCNQ2, KDM4B, KERA, KIF5C, MARS1, NPAT, NPBWR2, NPM1, NPM3, NPRL2, NPY, NREP, NRG1, NUSAP1, OGFRL1, PACRG, PHGDH, PKLR, PLCB3, PLCE1, PLXNB2, POLD4, PPP1CA, PPP1CC,
PRCP, PRDM2, PTK2B, PXDC1, RETREG2, RFC5, RTN3, SH2D3A, SKIC2, SLC27A3, SUB1, SYNGR3, TAF4, TBC1D1, TBC1D9, TCP10L3, TM4SF1, TMPRSS3, TSKU, UBE2C, UBE3B, UBQLN2, UTP14A, WASHC3, XRCC4,
ZNF10, ZNF492, ZNF586, ZWINT

Down-regulated or lower (73):
AAGAB, ACO2, ADM, AICDA, AIMP2, AKT3, ALG12, APOOL, ATF5, ATP8A1, BAD, BBIP1, BBS4, BLNK, BLOC1S1, BLVRA, BRCC3, CACYBP, CALM1, CAMK2A, CARD10, CD7, CDC5L, CHKA, CHN2,
CMA1, COPB2, CPNE6, CPSF7, CREB1, CXCR5, DAB2, DDX27, DENR, DEXI, DLK2, DNAJC16, DNASE1L1, DNASE2, DPT, DTYMK, DUSP22, EGFR, EGOT, FH, FHL1, FOXG1, GNB1, GOLPH3, GRM8,
GZMK, HBS1L, HEATR1, HESX1, HPCAL4, IKBKB, ISL1, KCNK15, KYAT3, LYRM1, MYBL2, NUP133, PHKG2, PLAAT2, PPP2R3C, RADX, RPA1, RPP38, RRN3, TMEM267, TOP2A, UTP25, ZNF821

Set: CPC009 HA1E 6H-arg-a1-2 brd-k39580048-10.0
